LJP005 SKBR3 3H-HG-5-113-01-10
Homo sapiens, Enrichr library LINCS L1000 Chem Pert

Set type: genes differentially expressed after treatment with a drug or compound
Resource: https://clue.io/

Up-regulated or higher (47):
- GSTA1 (glutathione S-transferase alpha 1)
- PVALB (parvalbumin)
- TMEM14A (transmembrane protein 14A)
- TNFAIP3 (TNF alpha induced protein 3)
- SLC26A2 (solute carrier family 26 member 2)
- CEACAM5 (CEA cell adhesion molecule 5)
- RNF128 (ring finger protein 128)
- MYH11 (myosin heavy chain 11)
- AMFR (autocrine motility factor receptor)
- FKBP1B (FKBP prolyl isomerase 1B)
- EGR2 (early growth response 2)
- GCLC (glutamate-cysteine ligase catalytic subunit)
- MEF2C (myocyte enhancer factor 2C)
- MYLK (myosin light chain kinase)
- NAP1L3 (nucleosome assembly protein 1 like 3)
- POSTN (periostin)
- SLC39A14 (solute carrier family 39 member 14)
- G0S2 (G0/G1 switch 2)
- TATDN2 (TatD DNase domain containing 2)
- TSPAN7 (tetraspanin 7)
- PENK (proenkephalin)
- CEACAM6 (CEA cell adhesion molecule 6)
- CEACAM1 (CEA cell adhesion molecule 1)
- CRISP3 (cysteine rich secretory protein 3)
- ITGBL1 (integrin subunit beta like 1)
- MXRA5 (matrix remodeling associated 5)
- ITM2A (integral membrane protein 2A)
- HMGN3 (high mobility group nucleosomal binding domain 3)
- NFKBIA (NFKB inhibitor alpha)
- ANXA4 (annexin A4)
- CPB1 (carboxypeptidase B1)
- XYLT1 (xylosyltransferase 1)
- FOSB (FosB proto-oncogene, AP-1 transcription factor subunit)
- ZFP36 (ZFP36 zinc finger CCCH-type)
- MXI1 (MAX interactor 1, dimerization protein)
- TOB1 (transducer of ERBB2, 1)
- EGR1 (early growth response 1)
- MT1M (metallothionein 1M)
- IER3 (immediate early response 3)
- PRKCZ (protein kinase C zeta)
- DUSP4 (dual specificity phosphatase 4)
- CES1 (carboxylesterase 1)
- HNRNPL (heterogeneous nuclear ribonucleoprotein L)
- FGFR3 (fibroblast growth factor receptor 3)
- CBS (cystathionine beta-synthase)
- SEZ6L2 (seizure related 6 homolog like 2)
- DUSP2 (dual specificity phosphatase 2)

Down-regulated or lower (46):
ANXA1 S100A9 AURKA NR2F2 KLK10 CAMK2N1 BASP1 N4BP2L2 PXDN EED TUBA4A NUP85 S100A7 EXOSC8 MLH1 LRIG1 IGFBP4 RIN2 LCN2 INHBB TFAP2C OXA1L SNRPE AREG DNAJC9
CRABP2 TBP SNHG32 UCP2 TBPL1 CCN2 CCNA2 ARMCX1 SERPINB1 KLK11 MRPS31 TXNDC9 PLAAT3 TRIM29 PLA2G2A ANXA3 NT5E RARRES1 APOD KLK6 APOC1
